Organism: Homo sapiens
Source: Enrichr library LINCS L1000 Chem Pert
Set type: genes differentially expressed after treatment with a drug or compound
Resource: https://clue.io/

Up-regulated or higher (175):
ABCA3, ABR, ABRAXAS2, ACADL, ACOX1, ADCK2, AIMP1, AKAP1, AKAP9, AKR1C2, AKR1C3, ALAS1, ALDH7A1, ANAPC5, ANGEL2, ANKRA2, AOC3, APAF1, APBA1, APOA1, APOE, AR, ARHGAP28, ARIH1, ATXN2L,
AURKA, BAP1, BATF, BAX, BHMT2, BLTP2, BMP10, BNIP3, C1orf35, C6orf62, CA12, CACNA1D, CACNA1F, CALCRL, CAMK2B, CAPN9, CASQ2, CCDC144A, CCDC59, CCKBR, CCL8, CCNA1, CCNA2, CCND1, CD164,
CD1B, CD2BP2, CDC20, CDKL3, CDKN2A, CDS2, CHD5, CHRDL1, CLDN15, CMPK1, CNOT3, CNOT8, COL18A1, COPS7B, COPS8, COPZ2, CORO1A, CPED1, CPNE3, CREBL2, CREG1, CRH, CRISP1, CYP11A1, CYP51A1,
DDX42, DDX52, DHRS12, DICER1, DMAC2, DMTN, DMWD, DSG2, DST, EDNRA, EFNB3, ELK1, EMG1, EPOR, ETV2, EXOC7, FAM182B, FBXO24, FBXO42, FEZ2, FUT1, FZD1, FZD4, GADD45A, GHR,
GINS3, GLO1, GNAI3, GNB5, GOLGA1, GP6, GRM1, GTF2H3, H2AX, HBS1L, HES1, HLA-C, HSP90AA1, HSPH1, IGHM, IL17RC, IL25, ITCH, ITGB3, ITGB4, ITPK1, ITPR2, JUND, KAT7, KCNF1,
KHDRBS3, KIR3DL1, KLHL35, L1CAM, LAMA3, LAP3, LHX1, MACROH2A1, MAP3K4, MAPK9, MELK, MPIG6B, MTERF3, MXI1, NAXD, NOLC1, NPAS2, NPY, NR0B1, NR0B2, NR3C1, NSG2, NUDCD3, OAS1, ORC1,
PAGR1, PLS1, PLXND1, PNLIPRP2, PRCP, PRPF4, PRY, PVALB, RARB, RETREG2, REX1BD, ST3GAL6, SYNRG, TAF7L, TAF9B, TBC1D9B, TCTN3, TFCP2, TRIM2, VCAM1, VWA7, XK, ZNF586, ZNF593, ZSCAN32

Down-regulated or lower (77):
- ACTR2 (actin related protein 2)
- VPS72 (vacuolar protein sorting 72 homolog)
- ATP5MG (ATP synthase membrane subunit g)
- PTPRJ (protein tyrosine phosphatase receptor type J)
- RUVBL1 (RuvB like AAA ATPase 1)
- ACSBG1 (acyl-CoA synthetase bubblegum family member 1)
- DMAC2L (distal membrane arm assembly component 2 like)
- LINC01565 (long independently transcribed non-coding RNA 1565)
- HRC (histidine rich calcium binding protein)
- ACYP2 (acylphosphatase 2)
- BBIP1 (BBSome interacting protein 1)
- TMCO1 (transmembrane and coiled-coil domains 1)
- ADAMTS12 (ADAM metallopeptidase with thrombospondin type 1 motif 12)
- CCDC88A (coiled-coil and HOOK domain protein 88A)
- ACVR1 (activin A receptor type 1)
- ALX4 (ALX homeobox 4)
- BMP7 (bone morphogenetic protein 7)
- GNG11 (G protein subunit gamma 11)
- PCM1 (pericentriolar material 1)
- GAA (alpha glucosidase)
- ADSL (adenylosuccinate lyase)
- EIF4A1 (eukaryotic translation initiation factor 4A1)
- CASP3 (caspase 3)
- DPYSL3 (dihydropyrimidinase like 3)
- DNAH17 (dynein axonemal heavy chain 17)
- CASK (calcium/calmodulin dependent serine protein kinase)
- B3GALT1 (beta-1,3-galactosyltransferase 1)
- ADM (adrenomedullin)
- BPHL (biphenyl hydrolase like)
- PNMA2 (PNMA family member 2)
- HLA-DMA (major histocompatibility complex, class II, DM alpha)
- STAT5B (signal transducer and activator of transcription 5B)
- METRN (meteorin, glial cell differentiation regulator)
- HIP1R (huntingtin interacting protein 1 related)
- GABRR2 (gamma-aminobutyric acid type A receptor subunit rho2)
- FOXG1 (forkhead box G1)
- CYP2A7P1 (cytochrome P450 family 2 subfamily A member 7 pseudogene 1)
- AGK (acylglycerol kinase)
- KNL1 (kinetochore scaffold 1)
- BAHCC1 (BAH domain and coiled-coil containing 1)
- ASMT (acetylserotonin O-methyltransferase)
- CDV3 (CDV3 homolog)
- HFE (homeostatic iron regulator)
- EXOSC4 (exosome component 4)
- CTRL (chymotrypsin like)
- CROCC (ciliary rootlet coiled-coil, rootletin)
- MSH6 (mutS homolog 6)
- HLA-DRA (major histocompatibility complex, class II, DR alpha)
- FHL2 (four and a half LIM domains 2)
- FHL3 (four and a half LIM domains 3)
- ARHGAP25 (Rho GTPase activating protein 25)
- AMACR (alpha-methylacyl-CoA racemase)
- DDX3X (DEAD-box helicase 3 X-linked)
- SH3BP5 (SH3 domain binding protein 5)
- CASP6 (caspase 6)
- CASKIN2 (CASK interacting protein 2)
- PTPN1 (protein tyrosine phosphatase non-receptor type 1)
- BHLHE40 (basic helix-loop-helix family member e40)
- CSPG5 (chondroitin sulfate proteoglycan 5)
- FBN1 (fibrillin 1)
- CLN3 (CLN3 lysosomal/endosomal transmembrane protein, battenin)
- JPT2 (Jupiter microtubule associated homolog 2)
- CBS (cystathionine beta-synthase)
- NUP42 (nucleoporin 42)
- ALX3 (ALX homeobox 3)
- CDC14B (cell division cycle 14B)
- LYRM1 (LYR motif containing 1)
- FAM149B1 (family with sequence similarity 149 member B1)
- DOK2 (docking protein 2)
- DNAI2 (dynein axonemal intermediate chain 2)
- AHR (aryl hydrocarbon receptor)
- CRHR2 (corticotropin releasing hormone receptor 2)
- JMJD6 (jumonji domain containing 6, arginine demethylase and lysine hydroxylase)
- CISD1 (CDGSH iron sulfur domain 1)
- AASDHPPT (aminoadipate-semialdehyde dehydrogenase-phosphopantetheinyl transferase)
- AIMP2 (aminoacyl tRNA synthetase complex interacting multifunctional protein 2)
- PRR15L (proline rich 15 like)

Gene set: CPC006 A375 6H-trichostatin a-10.0
